# DST

Organism: Homo sapiens
Source: Harmonizome dataset CM4AI KOLF21J CRISPRi Gene Perturbation Atlas
Set type: gene perturbation
Association: gene-gene perturbation associations by differential expression of gene A following perturbation of gene B
Measurement: gene expression by RNA-seq

dystonin. This gene encodes a member of the plakin protein family of adhesion junction plaque proteins. Multiple alternatively spliced transcript variants encoding distinct isoforms have been found for this gene, but the full-length nature of some variants has not been defined. It has been reported that some isoforms are expressed in neural and muscle tissue, anchoring neural intermediate filaments to the actin cytoskeleton, and some isoforms are expressed in epithelial tissue, anchoring keratin-containing intermediate filaments to hemidesmosomes. Consistent with the expression, mice defective for this gene show skin blistering and neurodegeneration. [provided by RefSeq, Mar 2010] (NCBI Entrez Gene Database, 667)

Increased expression (171):
TMPRSS12, GNG13, RPL3L, TRPV3, CXCL2, MYOM3, XCL1, FOLR2, PAX3, EPB42, SOX14, TMEM151A, PCDHB1, SLC46A2, SCGN, UCN, CHADL, MMP20, BFSP2, ADAM29, NLRP3, CACNG3, VPREB3, GALP, CYP4B1,
CYSRT1, IL23R, ARSH, ATAD3C, TMEM132C, CFAP54, HIC1, KLLN, CYP27B1, CPLX4, LRRD1, SPOCK2, ACSL5, APOBEC3H, SRGN, SPI1, CXCL13, ADGRG3, MYH2, PNLIPRP3, AVPR1A, STING1, H4C1, LORICRIN, FLACC1,
SPACDR, LY6L, LOC122526780, TMEM40, ZNF441, HMGCLL1, XPNPEP2, MS4A6E, NRN1, TBX21, PRB1, SPDYE6, PTTG2, IZUMO4, PCDHA2, OAS3, SCIMP, TBX5, OR2D3, HAL, GPR37L1, SPEGNB, CCDC170, DRD5, GABRR3,
TRIM55, AKNAD1, LRRIQ3, CLRN1, DPRX, SERPINB11, DNAH12, KCNA6, GAGE10, OLR1, GNA15, MYF6, MCCD1, SERPINA6, COL6A5, GOLGA8K, DRC7, GBX2, LAMB4, SERPINB2, EXD1, FAIM2, RGS4, PRSS38, ANKRD53,
MDGA1, TEX12, OR56A3, EGR4, GFI1B, DES, NUTM2D, CARD9, ERMN, TBC1D26, GABRD, NTSR2, PRSS51, ACKR3, OR1B1, SMYD1, POU3F3, SFN, CHRM4, KCNH3, LRRC46, TSKS, FNDC8, CIDEA, VAX2,
OR14A16, MMP3, KIZ, CRB1, GP1BA, CHD4, VSIG10L, SWT1, GTPBP4, MBP, PPFIA2, FANCG, YTHDC2, MAN1B1, SF3B5, HDAC6, KCNIP3, FAM107A, CD34, ORM2, ST8SIA6, LDHAL6A, TNFRSF11B, PIH1D2, HPD,
GPR78, VGLL4, SIRT3, SGK3, EPHA3, PHF3, PRRT3, PRRT2, TTC1, IPO13, JAK3, CSDC2, NXPH4, UBXN7, LIAS, ZW10, FAM219A, H2AC7, ERCC2, SPINK2, CHST8

Decreased expression (89):
SEZ6, PRSS27, KIF1C-AS1, AGER, AHSP, GGN, NELL1, RGS22, TRPM2, DEFB134, CCR6, MLANA, UNC5CL, BMP8A, DUSP15, GPR22, GSG1, GNAT2, ZNF99, C1R, ATOH8, C5orf58, TNFSF4, KCNK2, CEBPA,
IL11, SSC5D, GNRHR, MOG, FLRT3, KRT86, CES4A, PNMA8B, TTC29, DRD4, RELN, UBE2QL1, EFCAB9, TRIM50, NUTM1, TNNI3K, ABCC11, BDKRB2, RNF25, SGSH, CDH23, MAPK1, NLRP2, MIIP, WIF1,
ZBTB22, ACD, GJC3, GBE1, NARS1, MCU, SPRYD3, DPH3, SMARCA1, CNPPD1, RAPGEF2, DACH1, CCDC8, TMEM178A, LARS1, ATG4C, TOMM22, CLEC11A, STAC, SCML1, ELAVL3, SPMIP6, PVALEF, PCNX3, TMEM74B,
ALOX12, C19orf85, EMSY, RARRES2, PCDHGA10, CYTH1, DCLK1, CDKL3, IFNAR2, CCDC71L, DSEL, URM1, CACNA1B, ATP5F1A
